Organism: Homo sapiens
Source: Harmonizome dataset CMAP Signatures of Differentially Expressed Genes for Small Molecules
Set type: small molecule perturbation
Association: gene-small molecule associations by differential expression of gene following small molecule perturbation
Measurement: gene expression by microarray

Increased expression (100):
- ABCB9 (ATP binding cassette subfamily B member 9)
- ACSBG1 (acyl-CoA synthetase bubblegum family member 1)
- ANGPT1 (angiopoietin 1)
- ANGPTL2 (angiopoietin like 2)
- AOX1 (aldehyde oxidase 1)
- ARID3B (AT-rich interaction domain 3B)
- ASB1 (ankyrin repeat and SOCS box containing 1)
- ATP6V0A1 (ATPase H+ transporting V0 subunit a1)
- B4GALT1 (beta-1,4-galactosyltransferase 1)
- B9D1 (B9 domain containing 1)
- BMP1 (bone morphogenetic protein 1)
- BMP4 (bone morphogenetic protein 4)
- CD6 (CD6 molecule)
- CD83 (CD83 molecule)
- CDK3 (cyclin dependent kinase 3)
- CTNS (cystinosin, lysosomal cystine transporter)
- ERMAP (erythroblast membrane associated protein (Scianna blood group))
- ETAA1 (ETAA1 activator of ATR kinase)
- FAM182B (family with sequence similarity 182 member B)
- FKBP10 (FKBP prolyl isomerase 10)
- FLOT1 (flotillin 1)
- FSCN1 (fascin actin-bundling protein 1)
- G3BP1 (G3BP stress granule assembly factor 1)
- GGA2 (golgi associated, gamma adaptin ear containing, ARF binding protein 2)
- GJA8 (gap junction protein alpha 8)
- GK (glycerol kinase)
- GPR153 (G protein-coupled receptor 153)
- GRK2 (G protein-coupled receptor kinase 2)
- GUCA1A (guanylate cyclase activator 1A)
- HSD17B14 (hydroxysteroid 17-beta dehydrogenase 14)
- ICOSLG (inducible T cell costimulator ligand)
- INO80D (INO80 complex subunit D)
- IRS2 (insulin receptor substrate 2)
- ISG20 (interferon stimulated exonuclease gene 20)
- KCNS1 (potassium voltage-gated channel modifier subfamily S member 1)
- KREMEN2 (kringle containing transmembrane protein 2)
- KRIT1 (KRIT1 ankyrin repeat containing)
- KRT75 (keratin 75)
- LRRFIP1 (LRR binding FLII interacting protein 1)
- MAN2A2 (mannosidase alpha class 2A member 2)
- MAP3K1 (mitogen-activated protein kinase kinase kinase 1)
- METTL5 (methyltransferase 5, N6-adenosine)
- MINK1 (misshapen like kinase 1)
- MST1 (macrophage stimulating 1)
- MTA1 (metastasis associated 1)
- MUL1 (mitochondrial E3 ubiquitin protein ligase 1)
- NCAPH2 (non-SMC condensin II complex subunit H2)
- NEAT1 (nuclear paraspeckle assembly transcript 1)
- NPM3 (nucleophosmin/nucleoplasmin 3)
- NR2F1 (nuclear receptor subfamily 2 group F member 1)
- NSD3 (nuclear receptor binding SET domain protein 3)
- NTRK2 (neurotrophic receptor tyrosine kinase 2)
- PARD6B (par-6 family cell polarity regulator beta)
- PCDH9 (protocadherin 9)
- PKD1L1-AS1 (PKD1L1 antisense RNA 1)
- PPIA (peptidylprolyl isomerase A)
- PPP2R3A (protein phosphatase 2 regulatory subunit B''alpha)
- PPP2R5B (protein phosphatase 2 regulatory subunit B'beta)
- PRELP (proline and arginine rich end leucine rich repeat protein)
- PRKAR1B (protein kinase cAMP-dependent type I regulatory subunit beta)
- PRKDC (protein kinase, DNA-activated, catalytic subunit)
- PTGES (prostaglandin E synthase)
- PTPN14 (protein tyrosine phosphatase non-receptor type 14)
- RAB27B (RAB27B, member RAS oncogene family)
- RAD23B (RAD23 nucleotide excision repair protein B)
- RAD52 (RAD52 DNA repair protein)
- RAD54L2 (RAD54 like 2)
- RANBP3 (RAN binding protein 3)
- REEP1 (receptor accessory protein 1)
- REST (RE1 silencing transcription factor)
- RIN2 (Ras and Rab interactor 2)
- RNF126P1 (ring finger protein 126 pseudogene 1)
- RPL7 (ribosomal protein L7)
- RTL10 (retrotransposon Gag like 10)
- RYR2 (ryanodine receptor 2)
- SIRT5 (sirtuin 5)
- SLC7A11 (solute carrier family 7 member 11)
- SMG7 (SMG7 nonsense mediated mRNA decay factor)
- SMR3A (submaxillary gland androgen regulated protein 3A)
- SOX10 (SRY-box transcription factor 10)
- SOX9 (SRY-box transcription factor 9)
- SPART (spartin)
- SPG21 (SPG21 abhydrolase domain containing, maspardin)
- SRD5A3 (steroid 5 alpha-reductase 3)
- STX7 (syntaxin 7)
- TADA2A (transcriptional adaptor 2A)
- TANC2 (tetratricopeptide repeat, ankyrin repeat and coiled-coil containing 2)
- TECPR2 (tectonin beta-propeller repeat containing 2)
- TJAP1 (tight junction associated protein 1)
- TM2D1 (TM2 domain containing 1)
- TMEM209 (transmembrane protein 209)
- TPMT (thiopurine S-methyltransferase)
- TPR (translocated promoter region, nuclear basket protein)
- TRPV6 (transient receptor potential cation channel subfamily V member 6)
- UBE2D4 (ubiquitin conjugating enzyme E2 D4)
- UTP18 (UTP18 small subunit processome component)
- VIPR2 (vasoactive intestinal peptide receptor 2)
- ZFP36L2 (ZFP36 like 2 zinc finger CCCH-type)
- ZFPL1 (zinc finger protein like 1)
- ZNF862 (zinc finger protein 862)

Decreased expression (100):
ATXN2, PLCB3, CLEC16A, TMEM120B, CAPN15, GAA, FSTL3, UFSP2, LOC642236, FBXL6, CWF19L1, ZNF141, STAG3, BAHD1, PRKCD, ANKS1A, RIC8B, PIK3R2, ZW10, ZC3H3, ARHGEF26, TRMT2A, OGDH, NDUFA7, MYO1D,
EIF5A2, RBM42, TMC7, ZSCAN31, ZNF205, WDR4, RALGPS2, BICRA, BATF, AXIN1, ARMC6, BACE1, BRPF1, CIC, HOXC11, RTL8A, ZNF32, DAP, ZNF586, MAP7D1, ANXA2P3, FBXO22, ZYX, TLN1, CLSPN,
XYLT2, NES, CARS2, CTNNBL1, SOX12, VASH1, VWA1, CUL9, WDR46, OCLN, LZTS3, ZMAT5, TMEM62, IFT70A, NPY1R, FEM1C, MED15, WDCP, ERO1A, ARRB1, FLT4, RRP9, BCL9, SNIP1, CLUHP3,
CTC1, IGSF1, EPHA2, NABP2, CAPRIN2, NEK11, KCNN4, CORO1A, MINDY3, SCPEP1, OR7E156P, DENND1B, MTERF1, SHARPIN, ANKFY1, ACTN4, CAPG, TRPC4AP, XKR8, ADCY6, MVD, YIPF1, LIN7A, CBX4, ALS2CL

Set: triamterene-1697
